# BPDE 41322 human GSE19510 sample 3378

Organism: Homo sapiens
Source: Enrichr library Drug Perturbations from GEO
Set type: genes differentially expressed after treatment with a drug or compound
Resource: http://www.ncbi.nlm.nih.gov/geo/

Up-regulated or higher (352):
GABARAPL2, TIMP2, PSMB3, RPL22, FSTL1, CD151, ATP5F1E, NDUFA11, FAU, GDI1, SNRPD2, CHP1, ACTA2, CUTA, HSBP1, PRDX6, MYL12A, CD164, DYNLT3, OLFML3, PLK2, CDIPT, GET1, MYDGF, RPL28,
CAPNS1, NPTN, MYL6, TWSG1, SERPINE2, CDKN1A, HSPB1, IFITM3, RNF11, TAF7, RPL37, SOD1, TMEM35A, SBDS, COX6C, C12orf57, LAMP1, CD63, CYB5R3, TLE5, SH3BGRL3, PTTG1IP, CTSK, IGFBP6, AXL,
TXNDC5, PSME1, SCOC, SPPL2A, AP2M1, LRP11, LGALS1, COX4I1, RPL39, TSPO, MMP3, CIAO2B, SPCS1, RPLP1, CFL1, HLA-B, GRN, CCNI, ANXA5, TMX1, TSPAN4, NDUFS5, TMEM59, RPL32, RNASEK,
EIF1, DBI, SNX3, MAFF, DAD1, PRDX2, COX6A1, UQCR11, H2AC19, STOM, GADD45B, RPS19, COX8A, BCAP31, TMEM14C, HSPA1A, CHMP5, ADI1, RPLP0P6, MTCH1, LAPTM4B, FTL, S100A6, H2BC12L, EDIL3,
PRNP, PGRMC1, IER2, CAMK2N1, SCP2, NDUFA13, RPL18AP3, PERP, DSTN, SRPX, OST4, RPS20, SNHG1, RPSA, IGFBP7, RPL27, EIF4A2, ISG15, VOPP1, RPLP0, NPC2, ANXA4, IFITM2, S100A4, CLDN11,
ATP6V1F, B2M, CTSB, GNG11, RPS12, RPL9, VKORC1, CETN2, NDUFB11, RFK, WDR83OS, IRF2BPL, PDIA6, MEST, ELOB, IER5, SKP1, MDH2, GSTM2, PRDX5, SGK1, PAM, GABARAP, MORF4L1, H1-2,
RBM24, RPL12, SH3BGRL, PMAIP1, COPS9, TOB1, SERINC1, MYL6B, BEX3, CTSC, EFEMP2, VAT1, ATP5F1B, GNG10, TAGLN, ATP6V0C, ISCU, RPS25, LAPTM4A, TRAM1, COX7A2, ARL6IP5, SARAF, NDUFS6, GPX1,
FTH1, PPIA, HIGD1A, UQCRH, DDOST, RPS18, SDF4, RPS15, ADAM9, THY1, ATOX1, ATP5MF, CLU, CTSA, S100A13, RPS9, RPS17, POLR2L, RPS21, GGH, COX5B, VAMP7, H2BC8, PARK7, COX7C,
PRSS23, NEDD8, FAM177A1, TMCO1, ATP6AP1, AKR1B1, ATP5MK, ATRAID, MIR663AHG, SDC4, NCOA4, HBEGF, SDCBP, GNAS, TAX1BP3, RPL23A, GADD45A, S100A11, RPL30, PPIB, ACADVL, ACTG2, SERPINB2, CNN1, COTL1,
PTDSS1, ULBP2, ATP6V0D1, HEXB, GPRC5A, ITM2B, WLS, PFDN5, SNHG8, S100A10, TP53I3, RCN1, YBX1, BRK1, PAMR1, RPS5, IER3, RPL35, YBX3, CKAP4, OAZ1, TMEM230, H2BC5, RPL13, WFDC1,
FAS, RPN2, EMC4, COX6B1, UBA52, DCN, DYNLRB1, MXRA7, KIAA1191, RPL29, RPL8, MAP1LC3B, CD99, PSAP, RCN2, RABAC1, RPS2, RPS27, AK3, RHOC, SERPINB7, TNFRSF11B, SNHG6, RPN1, PEA15,
FUCA2, UQCRQ, SAT1, ZNHIT1, GPX4, MYL9, TMSB10, CDK2AP1, TM4SF1, PRDX4, RTN4, SPARC, ATP6V0B, OPN3, EMP3, NME1-NME2, FXYD5, NLRP1, SSR4, LATS2, C12orf75, CD59, SELENOM, HINT1, ATP6V0E1,
SNHG19, RPL41, RPS11, RPS29, MFSD1, CYBRD1, TRIAP1, NEAT1, RPS24, DCTN3, GLIPR1, SELENOF, ATF3, MAGED1, SRP14, H2BC12, PEBP1, RPL36, COXFA4, NDUFA1, CD81, TMED9, TMA7, ITGAE, GDF15,
ECM1, ATP5PF, CSRP1, FTH1P5, TNFRSF10D, SCAMP3, UBL5, ZMPSTE24, BSG, TMBIM6, RPS26, MGST1, EEF1G, DAP, CDC50A, ATP5MG, HLA-A, GAPDH, DKK3, ATP6AP2, MMP1, HLA-C, UBB, AP1S2, RPL21,
ATP6V1G1, TMEM123

Down-regulated or lower (248):
CDCA8, COL1A1, ARPC3, EIF4H, EIF2S2, SACS, SRSF3, ARPC1A, PRRX1, SRI, S100A16, CCL2, GNAI3, SMC4, PHB2, PBK, YWHAQ, SNHG16, DKK1, FOSL1, UHRF1, CCN2, CEP55, SLC38A2, CENPW,
PPP1CC, KPNA2, RPS3, LBH, CCT5, EEF1A1, SERPINH1, APEX1, RTRAF, CALM2, ARCN1, UBE2S, NUSAP1, BCAT1, GDI2, ECI2, EIF4A1, SLC25A5, GNG5, BDNF, FN1, RND3, PTMAP5, MRPL15, RACK1,
PCBP1, VIM, FRMD6, H3-3B, RPS4X, PSMB1, VEGFC, ODC1, SNRPG, SEC13, VCAM1, LOXL2, LDHA, HMMR, RACGAP1, PLPP3, EIF3E, RPL5, TUBA1A, UQCRFS1, HK1, MT-CO1, MT1HL1, TIMP3, RPL22L1,
TMEM126A, MT1E, BDKRB1, PTGES3, RPL7A, PXDN, PSMA1, CAP1, MYOF, PDCD10, CCT4, MT-ATP6, TPM4, MRPL36, ARMCX2, HSPE1, DHX15, CORO1C, KPNB1, ANLN, CKS2, SMIM15, LOXL1, CAV1, NONO,
HSP90AB1, TMEM158, MT-CO2, SNRPB, COL6A3, RGMB, DEK, POMP, ACTG1, SRSF1, MT1X, RPL4, MRFAP1, GSTO1, CCN1, CEMIP, SERPINE1, RPS7, PTP4A2, CBX3, LDHB, PGK1, CSE1L, HSPA8, HSPD1,
ANP32B, TOP2A, TUBB2A, ENO1, DLGAP5, TUBB4B, HERPUD1, SLC25A6, NPM1, CDK7, GMNN, IARS1, RPL23, RASA1, ACTR3, MT2A, RRM2, COPB1, LOX, SRSF2, MEIS2, TNC, PTTG1, RAB1A, PSMC1,
GREM1, YWHAE, RAN, UBE2C, CLIC1, HSP90AA1, DYNLT1, SNRPD1, BZW2, TGFBI, CDC20, RPL36A, NNMT, PSMA6, MT-ND3, RPL17, PSAT1, CS, KIF20A, TUBB6, MMADHC, UAP1, FZD7, FBL, XPOT,
RAP1B, FST, HMGB2, HNRNPAB, GLRX, HSPA5, TIMP1, PPA1, MORF4L2, EEF2, PITPNB, MAD2L1, RARS1, PFN2, TUBB3, IGFBP3, PSMD14, H2AZ1, TUBA1B, NSA2, HNRNPA1P10, NACA, MRPL18, HMGN2, PRC1,
MARCKS, TPX2, TXNIP, ITGA5, COL1A2, CYTOR, PLAT, COL3A1, SMS, SACK1D, PSMG2, DCAF6, SNRPF, ERH, MRPL3, ATP5F1A, ADM, ASNS, MELK, RPL3, UBC, CHAC1, COL4A2, ADAMTS1, ATP5F1C,
CCNB1, HNRNPA3, CCT2, CHSY1, CDKN3, BUB3, ERRFI1, TUBB, SMURF2, FOXD1, UGCG, AURKA, SRP19, MT-ND4, DDIT4, CLTC, GARS1, TUBA1C, HNRNPK, BNIP3, RPL36AL, PTMA, LPAR1

Study: GSE19510
